# CRCGN017_MCF10A.TP53.M_24H:L15

Organism: Homo sapiens
Source: Harmonizome dataset Carcinogenome Chemical Perturbation Carcinogenicity Signatures
Set type: small molecule perturbation
Association: gene-small molecule perturbation associations by differential expression of gene following small molecule perturbation
Measurement: gene expression by L1000 assay

2-nitropropane 10.98 um perturbation at 24 h in MCF10A.TP53.M (Carcinogenome)

Increased expression (8):
- AGR2 (anterior gradient 2, protein disulphide isomerase family member)
- SLC37A4 (solute carrier family 37 member 4)
- CXCR4 (C-X-C motif chemokine receptor 4)
- TBX2 (T-box transcription factor 2)
- E2F2 (E2F transcription factor 2)
- TSPAN6 (tetraspanin 6)
- IGFBP3 (insulin like growth factor binding protein 3)
- CENPE (centromere protein E)

Decreased expression (14):
PGAM4, ACOT9, KRT14, HMG20B, MSN, LYPLA1, LYPLA1-TCEA1, CLTB, VASP, PSIP1, RHOC, HSPA1A, PABPC1, NAP1L3
